# Monosomal Karyotype Shpu Gradual GSE76875 1

Organism: Mus musculus
Source: Enrichr library RNAseq Automatic GEO Signatures Mouse
Set type: genes differentially expressed between conditions of a GEO RNA-seq study

Up-regulated or higher (250):
1110059G10Rik, 9130401M01Rik, Aatk, Abracl, Acot9, ADSS, Aff4, AI606181, Aldoa, Anapc11, Ankib1, Ap3m1, App, Aprt, Arhgap17, Arhgef6, Arih1, Arl11, Arl2bp, Armc8, Arpp19, Arsb, Atp6ap2, Atp6v0b, Atp6v0c,
Atp6v1g1, Aurkb, Azin1, B4galnt1, Bag1, Bambi, BC035044, Bid, Brip1, Btbd1, Btk, Bub1, Ccnf, Cd53, Cdc20, Cdca3, Cdca5, Cdca8, Cdk1, Cgas, Cggbp1, Chit1, Clec12a, Cnpy3, Cobll1,
Cog2, Coro1a, Crlf3, Crnkl1, Ctdp1, Ctsh, Ctsz, Cyb561d2, Cyb5r3, Dennd10, Diaph3, Dmrtb1, Dnajc3, Dok3, Donson, Dpcd, Dpy19l4, Dr1, Dram1, Dstn, Dynlrb1, E2f1, Eid1, Eif3m, Eri1,
Erlin1, Erp29, Etnk1, Fam120a, Far1, Fbxo5, Fbxw4, Fcgr2b, Fdps, Fig4, Fis1, Fnip1, Frrs1, Fst, Ftl1, Gamt, Gapdh, Gapt, Gid8, Glipr1, Gm10359, Gm12671, Gm4202, GM43738, Gm7488,
Gmnn, Golt1b, Gpx1, Gpx3, Gtf2a1, Gxylt1, Hnrnpa3, Hnrnpab, Hsdl2, Ier3ip1, Igf2bp3, Ikzf1, Ino80c, Iqgap3, Itga1, Jpt1, Jtb, Kpna1, Lactb, Lactb2, Lair1, Lin7c, Tgs1, Ly6a2, Ly6c1,
Ly6c2, Macroh2a1, Mapre2, Mastl, Mbtd1, Mcm5, Med21, Med30, Mlec, Mlkl, Mmp28, Mrpl43, Mtfr2, Mtor, Ncapg, Ndfip2, Nkap, Cnp, Nsmce2, Nt5c2, Nudcd3, Nudt21, Oat, Opa3, Or2v1,
Osbpl8, Pabir2, Papss2, Parp2, Pcgf5, Pclaf, Pcna, Penk, Pgp, Pias4, Pih1d1, Pld3, Plk1, Ppp2r5e, Prelid1, Prss57, Psma1, Psmd6, Psme3ip1, Ptp4a2, Pycr1, Rab18, Rabif, Raly, Rangap1,
Rasgrf1, Rbmxl1, Rcor1, Rdm1, Rfc2, Rfk, Rlim, Rnf139, Rnf170, Rnpep, Rrm2, Rtraf, Samsn1, Samtor, Sap18, Sar1a, Scyl3, Sec11c, Secisbp2l, Sem1, Sephs2, Ska1, Slc25a12, Slc25a46, Slc26a2,
Slc4a7, Lat2, Smc6, Smim13, Smim15, Smim5, Snx17, Snx4, Spc24, Sptssa, Srbd1, Stag2, Stk26, Tacc3, Tbp, Tifa, Tifab, Timeless, Tk2, Tma7, Tmed10, Tmed3, Tmed5, Tmed7, Tmem106b,
Tmem183a, Tmem41b, Tram1, Trir, Tsn, Ttc32, Ttc7b, Tuba1b, Tuba4a, Txndc17, Tyrobp, Ube2a, Ube2c, Ube2i, Ube2n, Ube2v2, Ube2w, Vdac3, Vma22, Vps26a, Vrk1, Wdr48, Wdr76, Yipf1, Ywhaz

Down-regulated or lower (250):
Cntd1, Col18a1, Ctso, Adamtsl3, Plekha6, Col25a1, Strn3, Kansl1l, Tecpr1, Ciz1, Trim63, Adgrg1, Aifm2, Cela1, Tmem63b, Cep250, Fam20a, Mylpf, Tle1, Ache, Tgfb1i1, Gdf15, Pus3, Uros, Jrk,
Sema3b, Vgll4, Cttn, Myh3, Sptbn1, Adat1, Chrng, Wif1, Ing2, Dab2ip, Cdk2ap1rt, Isca1, Il9r, Mmp16, Fahd1, Otog, Zfr, Traf1, Sertad2, Prpf40b, Prss3b, Phf21a, Zkscan3, Cbx4, Fam120c,
H2-Q4, Zmat1, Hrc, Rbm24, Klhl41, Slc30a9, Fyn, Dzip3, Vegfa, Gbp5, Zrsr2-ps1, Ddit4, Lrrn2, Slc41a1, Styxl2, Dnmt3a, Clmp, Zfp623, Tmem87b, Tnnt3, Asic1, Rps6kl1, Inpp5a, Cuedc1, Mprip,
Anks1, Ccdc9b, Shisa2, Shank2, Zfp644, Ggt5, Man1a2, Myog, Klhdc1, Rarg, Nckap1, Slc16a2, B3galt2, Pik3r1, Ablim2, Pcdhb5, Smcr8, Numa1, Zcchc14, Hipk3, Celsr3, Prr12, Rbp4, Col11a1, Socs3,
Plxna3, Rbm4, Pim3, Rorc, Trim59, Rbm20, Col4a2, Vwf, Cep104, Robo1, Usp19, Slc39a2, Irx3, Rbbp6, Gdpd2, Dusp2, Caskin2, Pnisr, Arhgap31, Ncor1, Ahcyl, Mafk, Bex1, Zfp994, Zfp703,
Ssbp2, AI661453, Chrnd, Gipr, Aff2, Ppp6r2, Plekha7, Pdzd2, Mllt6, Myh4, Fbf1, Nbr1, Cdc42ep4, Sbno2, Exoc3l4, E2f5, Eif4a2, Bgn, Cnmd, Phtf1, Flad1, Egr1, Aox1, Dcaf12l1, Fam219a,
D2hgdh, Dnm1l, Adam7, Sh3d19, Srl, Nr1h3, Cbfa2t2, Zfhx4, Mymk, Gstm5, B330016D10Rik, Dok7, Acacb, Atxn1, Ripor1, Cbx7, Htra3, Mtnap1, Nlrc5, Zfp664, Boc, Umodl1, Mical3, Pcdhb3, Tbcel,
Fam20c, Ltbp3, Klhl42, Zfp945, Gm45208, Pde1c, Cfl2, Adamts2, Taf1c, Aspg, Pgf, Mib1, Six5, Glt8d2, Foxo1, Col16a1, Dclre1a, Tpm2, Zbtb41, Tceal6, Hspb7, Gm20521, Pigg, Hes1, Zdhhc1,
Adgrf1, Fer, Kdm5c, Pip5k1a, Tcim, Myom3, Zscan26, Pcdhb2, Lzts2, Ston2, Pex5l, Cacnb3, Ttbk2, Tmem62, Serpina12, Map1a, Hspg2, Gm8234, Il1r1, Chmp7, Ptprf, Arhgef12, Arhgef17, Eml5, Mtss2,
Rps27a-ps2, Cmklr1, Tnnt2, 4933427D14Rik, Rnf123, Catsperz, Lmo7, Zfp78, Coq8a, Zfp74, Smad3, Syde1, Serpina1c, Nudt6, Micall2, Fat3, Smim24, Rcor3, Rnf185, Cdyl2, Calcoco1, Camk2a, Tnni1, Apc2, Pde4a

Study: GSE76875
